Organism: Homo sapiens
Source: BioGRID ORCS
Library: GECKO v2 (CRISPRn, knockout, Cas9)
Format: Pool, phenotype screen
Genes scored: 21663
Analysis: MaGeCK
Hit criterion: Score.2 (FDR) < 0.05 OR Score.4 (FDR) < 0.05
Study: Emmer BT (2021), PMID 33513160

Hits (76):
- GAGE1 (G antigen 1): MAGeCK neg score 3.26e-15
- EXOC7 (exocyst complex component 7): MAGeCK neg score 1.77e-10
- SCAP (SREBF chaperone): MAGeCK neg score 2.3e-10
- COMMD3 (COMM domain containing 3): MAGeCK neg score 2.71e-10
- EXOC8 (exocyst complex component 8): MAGeCK neg score 8.99e-10
- LDLR (low density lipoprotein receptor): MAGeCK neg score 3.55e-09
- CHD7 (chromodomain helicase DNA binding protein 7): MAGeCK neg score 8.07e-09
- HAVCR1 (hepatitis A virus cellular receptor 1): MAGeCK neg score 8.12e-09
- ASH2L (ASH2 like, histone lysine methyltransferase complex subunit): MAGeCK neg score 1.88e-08
- ATP11A (ATPase phospholipid transporting 11A): MAGeCK neg score 6.88e-08
- AXIN1 (axin 1): MAGeCK neg score 7.43e-08
- WDR82 (WD repeat domain 82): MAGeCK neg score 8.57e-08
- EMC6 (ER membrane protein complex subunit 6): MAGeCK neg score 2.02e-07
- RAB10 (RAB10, member RAS oncogene family): MAGeCK neg score 2.09e-07
- MSTO1 (misato mitochondrial distribution and morphology regulator 1): MAGeCK neg score 2.21e-07
- KDM6A (lysine demethylase 6A): MAGeCK neg score 3.46e-07
- CSNK1A1 (casein kinase 1 alpha 1): MAGeCK neg score 3.6e-07
- DYRK1A (dual specificity tyrosine phosphorylation regulated kinase 1A): MAGeCK neg score 6.02e-07
- SCARB1 (scavenger receptor class B member 1): MAGeCK neg score 6.91e-07
- VMA12 (vacuolar ATPase assembly factor VMA12): MAGeCK neg score 7.35e-07
- TAF2 (TATA-box binding protein associated factor 2): MAGeCK neg score 8.97e-07
- ELOF1 (elongation factor 1): MAGeCK neg score 1.04e-06
- GTF3C4 (general transcription factor IIIC subunit 4): MAGeCK neg score 1.19e-06
- HNRNPU (heterogeneous nuclear ribonucleoprotein U): MAGeCK neg score 1.27e-06
- COMMD2 (COMM domain containing 2): MAGeCK neg score 1.3e-06
- NDUFA13 (NADH:ubiquinone oxidoreductase subunit A13): MAGeCK neg score 1.82e-06
- DCPS (decapping enzyme, scavenger): MAGeCK neg score 1.83e-06
- PIK3C3 (phosphatidylinositol 3-kinase catalytic subunit type 3): MAGeCK neg score 2.08e-06
- ATP6V1H (ATPase H+ transporting V1 subunit H): MAGeCK neg score 2.1e-06
- SRCAP (Snf2 related CREBBP activator protein): MAGeCK neg score 2.19e-06
- USO1 (USO1 vesicle transport factor): MAGeCK neg score 2.31e-06
- NOMO1 (NODAL modulator 1): MAGeCK neg score 2.39e-06
- LSM7 (LSM7 homolog, U6 small nuclear RNA and mRNA degradation associated): MAGeCK neg score 2.88e-06
- CCDC22 (CCC complex scaffolding subunit CCDC22): MAGeCK neg score 3.21e-06
- KCTD5 (potassium channel tetramerization domain containing 5): MAGeCK neg score 3.29e-06
- EXOC4 (exocyst complex component 4): MAGeCK neg score 3.78e-06
- EIF2B4 (eukaryotic translation initiation factor 2B subunit delta): MAGeCK neg score 5.28e-06
- CHMP1A (charged multivesicular body protein 1A): MAGeCK neg score 5.29e-06
- TAF8 (TATA-box binding protein associated factor 8): MAGeCK neg score 5.82e-06
- STK11 (serine/threonine kinase 11): MAGeCK neg score 6.14e-06
- CCT8 (chaperonin containing TCP1 subunit 8): MAGeCK neg score 6.45e-06
- SUMO2 (small ubiquitin like modifier 2): MAGeCK neg score 6.63e-06
- PAGE4 (PAGE family member 4): MAGeCK neg score 7.01e-06
- TMEM165 (transmembrane protein 165): MAGeCK neg score 7.59e-06
- ZW10 (zw10 kinetochore protein): MAGeCK neg score 8.59e-06
- WDR7 (WD repeat domain 7): MAGeCK neg score 9.17e-06
- RBBP5 (RB binding protein 5, histone lysine methyltransferase complex subunit): MAGeCK neg score 9.58e-06
- STRAP (serine/threonine kinase receptor associated protein): MAGeCK neg score 1.02e-05
- SPDYE2 (speedy/RINGO cell cycle regulator family member E2): MAGeCK neg score 1.04e-05
- UBE2I (ubiquitin conjugating enzyme E2 I): MAGeCK neg score 1.08e-05
- GET4 (guided entry of tail-anchored proteins factor 4): MAGeCK neg score 1.09e-05
- MIR3180-4 (microRNA 3180-4): MAGeCK neg score 1.1e-05
- INTS12 (integrator complex subunit 12): MAGeCK neg score 1.19e-05
- ACTR3 (actin related protein 3): MAGeCK neg score 1.19e-05
- MEF2B (myocyte enhancer factor 2B): MAGeCK neg score 1.39e-05
- DENND4A (DENN domain containing 4A): MAGeCK neg score 1.47e-05
- TAF1 (TATA-box binding protein associated factor 1): MAGeCK neg score 1.78e-05
- GTF2H2 (general transcription factor IIH subunit 2): MAGeCK neg score 1.82e-05
- GPN3 (GPN-loop GTPase 3): MAGeCK neg score 1.88e-05
- GDI2 (GDP dissociation inhibitor 2): MAGeCK neg score 1.92e-05
- GREB1L (GREB1 like retinoic acid receptor coactivator): MAGeCK neg score 1.93e-05
- DARS1 (aspartyl-tRNA synthetase 1): MAGeCK neg score 2.04e-05
- CDIPT (CDP-diacylglycerol--inositol 3-phosphatidyltransferase): MAGeCK neg score 2.17e-05
- MESD (mesoderm development LRP chaperone): MAGeCK neg score 2.18e-05
- LONP1 (lon peptidase 1, mitochondrial): MAGeCK neg score 2.18e-05
- UBA2 (ubiquitin like modifier activating enzyme 2): MAGeCK neg score 2.24e-05
- WASHC3 (WASH complex subunit 3): MAGeCK neg score 2.28e-05
- ALG2 (ALG2 alpha-1,3/1,6-mannosyltransferase): MAGeCK neg score 2.37e-05
- POLR3H (RNA polymerase III subunit H): MAGeCK neg score 2.48e-05
- NCBP1 (nuclear cap binding protein subunit 1): MAGeCK neg score 2.51e-05
- UXT (ubiquitously expressed prefoldin like chaperone): MAGeCK neg score 2.7e-05
- PIK3R4 (phosphoinositide-3-kinase regulatory subunit 4): MAGeCK neg score 2.75e-05
- MBTPS1 (membrane bound transcription factor peptidase, site 1): MAGeCK neg score 2.8e-05
- SNRPD1 (small nuclear ribonucleoprotein D1 polypeptide): MAGeCK neg score 2.83e-05
- MTA2 (metastasis associated 1 family member 2): MAGeCK neg score 2.97e-05
- STX4 (syntaxin 4): MAGeCK neg score 3.06e-05

Screen: Regulation of LDL uptake in HuH-7, lipoprotein-rich culture conditions
KO of the hit genes results in reduced LDL uptake in lipoprotein-rich culture conditions
Cells: HuH-7 (Hepatoma Cell Line)
Setup: Timecourse, 14 Days, lipoprotein-rich culture conditions
Phenotype: protein/peptide accumulation
